# NR0B2 knockdown 96h A375

Organism: Homo sapiens
Source: Enrichr library L1000 Kinase and GPCR Perturbations
Set type: genes differentially expressed after knockdown, knockout, mutation or overexpression of the named gene
Resource: https://clue.io/

Up-regulated or higher (300):
AAK1, ABI2, ADAM30, ADAMTS12, ADAMTSL4, ADPRH, ADRA2B, AGAP2, AGGF1, AGRP, AICDA, ANGEL1, ANGPTL8, ANKRD11, AP3D1, APBB3, APC2, APOL5, APP, ARHGEF4, ART1, ASIC2, ATXN2, BPY2, BTRC,
C22orf31, C22orf46P, CACNG2, CAMKV, CAV3, CBX2, CCDC177, CCDC86, CCL13, CCNT1, CCR8, CCZ1, CCZ1B, CEND1, CLDN11, CLEC2D, COLQ, COPS5, COX5A, CPLANE2, CRYGA, CTIF, CTNNA1, CTRL, CTSB,
CUEDC1, CUL1, CUL7, CYP11B2, DALRD3, DCAF17, DCAF4, DENR, DHRS7, DIAPH3, DMRT1, DMWD, DNAH2, DNAJC15, DNAJC24, DOCK3, DOCK6, DOT1L, DRC4, DRD5, DRG2, DYNC1I2, EIF3E, ENTREP2, EPB41L1,
EPM2A, EXTL3, FAM193B, FANCA, FBXL14, FOXH1, FOXN3-AS2, FOXO4, FOXRED2, FSTL4, FUBP3, FUT9, GABRB2, GABRR2, GAD2, GALE, GFM1, GFRA4, GGA1, GGTLC2, GID4, GMIP, GNB5, GP5, GPN2,
GPR31, GPR37L1, GRIK3, GRIN1, GRK6, GSTCD, GTF2F1, GTF3C5, GUCA1B, HCG26, HCG9, HCP5, HECA, HLCS, HOOK2, HOXB3, HR44, HTR1A, IBA57, ICAM5, IFNA14, IFNA16, IFNA21, IFNW1, IGKV1D-8,
INO80D, INTS9, ITGA8, IVD, KCNC1, KCND1, KCNJ5, KCNK13, KHDC4, KIR2DL1, KIR2DL4, KIR2DS4, KIR3DS1, KLF17P1, KLHL27, KLHL29, KRT12, KRT33B, KRTAP2-4, KSR1, LAS1L, LDB1, LIAS, LINC00574, LOC100272228,
LOC100505870, LOC647070, LOC729164, LRCH1, LRRC14, MAP3K9, MAPK4, MBD2, MC2R, MDN1, MEAK7, MEF2D, MFSD11, MGC2889, MIPEP, MMP26, MRPL41, MTMR7, MTRF1L, MYBBP1A, MYBPH, MZB1, MZF1, NCDN, NCOA2,
NCR3, NEURL1, NGLY1, NGRN, NPDC1, NTNG1, NUP133, NUP43, ODAD2, OR12D3, OR2B2, OR2J3, OR2S2, OR3A1, OSBPL2, P2RY10, PAIP2B, PALLD, PCDHA5, PCDHGB6, PDE1B, PDE1C, PHACTR4, PIK3R3, PIWIL2,
PMCH, PMPCB, PMS2P3, PNLIP, POFUT2, POM121L2, POPDC2, POU4F3, PPBPP2, PPP1R3D, PPP2R5E, PRKN, PRM1, PRMT2IP, PTGS2, RAB3IL1, RBFA, RFX3, RGS14, RGS6, RNF17, RNPEPL1, RNPS1, RPL23AP53, RPL23AP7,
RPS27L, RPS29, RPS4X, RUSC2, SCMH1, SCN2B, SERHL2, SFI1, SH2B1, SLC25A22, SLC30A3, SLC35E1, SLC4A5, SLC66A3, SLC6A7, SNRNP70, SNX1, SP4, SPG21, SRRT, SSBP1, SSTR3, STK25, STXBP5L, SULT4A1,
SYT12, TACR1, TAF6L, TAS2R13, TAS2R3, TASL, TBXA2R, TCF20, TCL1B, TECPR2, TEX13B, TMEM144, TMEM151B, TMEM209, TMEM8B, TNRC6B, TRANK1, TREX1, TRIM29, TRIM45, TRIM66, TSC2, TTC22, TTC23, TTLL4,
TTLL5, TTYH1, TULP2, TXNDC15, UBQLN4, UBXN1, ULK4, UNC45A, URB1, USP29, VIPR2, VPS53, WBP4, WDR41, WRAP53, WSCD2, ZC4H2, ZER1, ZNF391, ZNF446, ZNF768, ZNF79, ZNF816, ZSWIM1, ZW10

Down-regulated or lower (300):
ABCC6, ABHD8, ACE2, ACSL6, ACTL6B, ACTN2, ACTR1B, ADAM2, ADCY10, AIF1, ALOX12, ANAPC10, ANK1, ANKRD49, ANKRD7, ANXA2P1, AOX1, ARAP1, ARMC6, ARRB1, ARSB, ASMT, ASTE1, ATOSB, ATP2B3,
ATP8B3, AVL9, B3GNT4, BCOR, BPNT1, BTN1A1, C11orf58, C9orf78, CALU, CCDC59, CCR3, CD160, CD28, CD81, CDC42EP4, CDH20, CDK13, CDK2, CERT1, CHPF, CHRNB3, CLEC1A, CLOCK, CMA1, CNBP,
CNGA3, CNOT1, COL13A1, COL19A1, CPEB3, CPN2, CRCP, CREBBP, CRYBA1, CSF2RA, CSH1, CSHL1, CT62, CTPS2, CYCS, CYP21A2, CYP2A6, CYP2B6, CYP3A43, DAZL, DCP2, DDX28, DHTKD1, DIABLO, DLX4,
DMP1, DNAJA1, DNAJC22, DNM1L, DPY19L1P1, DR1, DYNC1LI2, DYRK1A, EHD1, EIF4EBP1, EMP2, ENG, EPB41, EPB41L4A-DT, ESRRG, F2RL2, FAF2, FAM163A, FAM168A, FAM66D, FCGR1A, FEV, FGF23, FKBP15, FKTN,
FNBP4, FOXJ3, FOXL1, FOXN2, GABARAPL2, GH2, GLG1, GNG12, GNPAT, GNRH1, GPR135, GPR32, GPR85, GRK4, GRTP1, GSG1, GUCY1B2, HADHA, HCRTR1, HEXA-AS1, HGC6.3, HGSNAT, HIF1A, HLA-DQB1, HMGN2,
HOXA6, HOXC8, HOXD12, HROB, HSPA14, HTR1D, IFT52, IHH, IKZF4, ING4, INVS, IRGC, ITGAE, ITSN1, JMJD6, KCNV2, KDM2A, KIAA0408, KLHL20, LDHAL6B, LILRB5, LIM2, LIMK1, LINC00837, LIPG,
LLGL1, LOC100131298, LOC100505650, LOC80054, LRIT1, LRP10, LSM7, LY96, MAPK1IP1L, MAPK8IP1, MARCO, MARK2, MCF2L2, MCM10, MCM6, MIF, MIR622, MLF2, MLYCD, MMP11, MMP20, MNAT1, MPI, MSX2, MTHFSD,
MYH15, MYL10, MYO19, NBL1, NDUFAF5, NEMP1, NEUROG2, NLGN1, NOL4, NR2C1, NR3C1, NSUN6, NUBPL, NUP85, OAS1, OGFRL1, OLR1, OPRM1, OR1A1, OR3A2, OTUD7B, OTULINL, P2RY6, PBOV1, PCDHA2,
PCDHGA11, PCIF1, PDE12, PELI2, PHKA2, PLA2G3, PLEKHH3, PNLIPRP2, POLE, POLR3E, POLR3F, POU1F1, POU6F2, PPP2R3C, PPP2R5A, PRKAA1, PRKAA2, PRKAG2, PRKCI, PRKY, PRR14, PSMD4, PTDSS1, PTH, PTPN12,
RAB33B, RBM12B-AS1, RBM15, RCE1, RFPL1, RHO, RND3, RNF123, RPA2, RPE65, RPL21, RPS6, RRH, SCARF1, SDF4, SELENOF, SEPTIN7, SFMBT1, SH3BP1, SIPA1, SIRT5, SKP2, SLC25A31, SLC35F5, SLC9D1,
SMG5, SMYD2, SNRNP27, SNTB2, SOX14, SPRYD7, SQSTM1, SRD5A1, SRR, ST8SIA2, STAG1, STK38L, STUB1, STX2, STX6, SUMO3, SYNGR4, SZRD1, TBX6, TCHH, TFPI, TIMM10B, TMEM100, TNFRSF11A, TNP2,
TOM1, TP53AIP1, TP53BP2, TSC22D2, TSPAN4, TUBA8, TXNDC9, UBE2O, UBXN4, UCP3, URB2, VAMP4, ZBTB14, ZC3HAV1, ZCWPW1, ZDHHC18, ZNF132, ZNF254, ZNF257, ZNF41, ZNF419, ZNF43, ZNF484, ZNF639, ZNF675
